Organism: Homo sapiens
Source: Harmonizome dataset Tahoe Therapeutics Tahoe 100M Perturbation Atlas
Set type: drug perturbation
Association: gene-drug perturbation associations by differential expression of gene following drug perturbation
Measurement: gene expression by RNA-seq

Increased expression (100):
- HSP90AA1 (heat shock protein 90 alpha family class A member 1)
- NDRG1 (N-myc downstream regulated 1)
- IGFBP3 (insulin like growth factor binding protein 3)
- CXCL8 (C-X-C motif chemokine ligand 8)
- HSPA1A (heat shock protein family A (Hsp70) member 1A)
- EEF2 (eukaryotic translation elongation factor 2)
- MT2A (metallothionein 2A)
- HSP90B1 (heat shock protein 90 beta family member 1)
- PABPC1 (poly(A) binding protein cytoplasmic 1)
- SQSTM1 (sequestosome 1)
- VEGFA (vascular endothelial growth factor A)
- CADM1 (cell adhesion molecule 1)
- FTL (ferritin light chain)
- P4HB (prolyl 4-hydroxylase subunit beta)
- B2M (beta-2-microglobulin)
- SPOCK1 (SPARC (osteonectin), cwcv and kazal like domains proteoglycan 1)
- GBE1 (1,4-alpha-glucan branching enzyme 1)
- HSPD1 (heat shock protein family D (Hsp60) member 1)
- HILPDA (hypoxia inducible lipid droplet associated)
- FTH1 (ferritin heavy chain 1)
- HSPA1B (heat shock protein family A (Hsp70) member 1B)
- SLC39A14 (solute carrier family 39 member 14)
- MYH9 (myosin heavy chain 9)
- BAG3 (BAG cochaperone 3)
- TRIO (trio Rho guanine nucleotide exchange factor)
- LDHA (lactate dehydrogenase A)
- UBC (ubiquitin C)
- CALR (calreticulin)
- HLA-A (major histocompatibility complex, class I, A)
- KIF1B (kinesin family member 1B)
- CYB5R3 (cytochrome b5 reductase 3)
- P4HA1 (prolyl 4-hydroxylase subunit alpha 1)
- UBR5 (ubiquitin protein ligase E3 component n-recognin 5)
- ENO1 (enolase 1)
- FXR1 (FMR1 autosomal homolog 1)
- PPP1R15A (protein phosphatase 1 regulatory subunit 15A)
- PDIA6 (protein disulfide isomerase family A member 6)
- ELOVL5 (ELOVL fatty acid elongase 5)
- HSPA8 (heat shock protein family A (Hsp70) member 8)
- BNIP3L (BCL2 interacting protein 3 like)
- HYOU1 (hypoxia up-regulated 1)
- HSPH1 (heat shock protein family H (Hsp110) member 1)
- SPARC (secreted protein acidic and cysteine rich)
- KCNMA1 (potassium calcium-activated channel subfamily M alpha 1)
- PKM (pyruvate kinase M1/2)
- MTDH (metadherin)
- RAB7A (RAB7A, member RAS oncogene family)
- PTK2 (protein tyrosine kinase 2)
- STC2 (stanniocalcin 2)
- BRD2 (bromodomain containing 2)
- RACK1 (receptor for activated C kinase 1)
- HIVEP2 (HIVEP zinc finger 2)
- ADAM9 (ADAM metallopeptidase domain 9)
- JARID2 (jumonji and AT-rich interaction domain containing 2)
- EGFR (epidermal growth factor receptor)
- CSNK1A1 (casein kinase 1 alpha 1)
- ZSWIM6 (zinc finger SWIM-type containing 6)
- ATF4 (activating transcription factor 4)
- HSPA9 (heat shock protein family A (Hsp70) member 9)
- ADAM17 (ADAM metallopeptidase domain 17)
- TSC22D2 (TSC22 domain family member 2)
- MRTFA (myocardin related transcription factor A)
- MSN (moesin)
- SOD2 (superoxide dismutase 2)
- ASAP1 (ArfGAP with SH3 domain, ankyrin repeat and PH domain 1)
- CTNNA1 (catenin alpha 1)
- KTN1 (kinectin 1)
- AZIN1 (antizyme inhibitor 1)
- DNAJB1 (DnaJ heat shock protein family (Hsp40) member B1)
- ARRDC3 (arrestin domain containing 3)
- CCNL1 (cyclin L1)
- TNIP1 (TNFAIP3 interacting protein 1)
- TAX1BP1 (Tax1 binding protein 1)
- RBPJ (recombination signal binding protein for immunoglobulin kappa J region)
- PCBP2 (poly(rC) binding protein 2)
- FOSL1 (FOS like 1, AP-1 transcription factor subunit)
- JUN (Jun proto-oncogene, AP-1 transcription factor subunit)
- MYO1B (myosin IB)
- APLP2 (amyloid beta precursor like protein 2)
- CD44 (CD44 molecule (IN blood group))
- TRAM1 (translocation associated membrane protein 1)
- ATP2C1 (ATPase secretory pathway Ca2+ transporting 1)
- SOD1 (superoxide dismutase 1)
- TAPBP (TAP binding protein)
- TNKS (tankyrase)
- PDIA3 (protein disulfide isomerase family A member 3)
- RPS6 (ribosomal protein S6)
- UBA6 (ubiquitin like modifier activating enzyme 6)
- VMP1 (vacuole membrane protein 1)
- NLRP1 (NLR family pyrin domain containing 1)
- DNAJB6 (DnaJ heat shock protein family (Hsp40) member B6)
- CSF1 (colony stimulating factor 1)
- MYO10 (myosin X)
- RPL23 (ribosomal protein L23)
- PFN1 (profilin 1)
- LOC102724023 (glutamine amidotransferase class 1 domain containing 3B)
- PSMD14 (proteasome 26S subunit, non-ATPase 14)
- ALKBH5 (alkB homolog 5, RNA demethylase)
- FAM219A (family with sequence similarity 219 member A)
- BRD4 (bromodomain containing 4)

Decreased expression (100):
- HSPA5 (heat shock protein family A (Hsp70) member 5)
- COL1A1 (collagen type I alpha 1 chain)
- SERPINE1 (serpin family E member 1)
- TM4SF1 (transmembrane 4 L six family member 1)
- HMGA2 (high mobility group AT-hook 2)
- PSD3 (pleckstrin and Sec7 domain containing 3)
- VIM (vimentin)
- UBB (ubiquitin B)
- IER3 (immediate early response 3)
- COL6A3 (collagen type VI alpha 3 chain)
- ITGA2 (integrin subunit alpha 2)
- ATP13A3 (ATPase 13A3)
- NKAIN3 (sodium/potassium transporting ATPase interacting 3)
- WWTR1 (WW domain containing transcription regulator 1)
- FBN1 (fibrillin 1)
- STC1 (stanniocalcin 1)
- TIMP3 (TIMP metallopeptidase inhibitor 3)
- HSPA6 (heat shock protein family A (Hsp70) member 6)
- TFPI (tissue factor pathway inhibitor)
- F3 (coagulation factor III, tissue factor)
- GLIS3 (GLIS family zinc finger 3)
- DCBLD2 (discoidin, CUB and LCCL domain containing 2)
- SEMA5A (semaphorin 5A)
- ZBTB20 (zinc finger and BTB domain containing 20)
- COL1A2 (collagen type I alpha 2 chain)
- CAVIN1 (caveolae associated protein 1)
- SLC5A3 (solute carrier family 5 member 3)
- TRPS1 (transcriptional repressor GATA binding 1)
- CDH13 (cadherin 13)
- ERRFI1 (ERBB receptor feedback inhibitor 1)
- ADAMTS6 (ADAM metallopeptidase with thrombospondin type 1 motif 6)
- AHNAK (AHNAK nucleoprotein)
- ANTXR2 (ANTXR cell adhesion molecule 2)
- TPM4 (tropomyosin 4)
- TMSB4X (thymosin beta 4 X-linked)
- DPYD (dihydropyrimidine dehydrogenase)
- RRBP1 (ribosome binding protein 1)
- RAD21 (RAD21 cohesin complex component)
- VCAN (versican)
- ZBTB38 (zinc finger and BTB domain containing 38)
- UGDH (UDP-glucose 6-dehydrogenase)
- COL3A1 (collagen type III alpha 1 chain)
- EXT1 (exostosin glycosyltransferase 1)
- INHBA (inhibin subunit beta A)
- AP3B1 (adaptor related protein complex 3 subunit beta 1)
- TMSB10 (thymosin beta 10)
- OSMR (oncostatin M receptor)
- LTBP1 (latent transforming growth factor beta binding protein 1)
- ASPH (aspartate beta-hydroxylase)
- PDLIM5 (PDZ and LIM domain 5)
- PRELID2 (PRELI domain containing 2)
- RASA2 (RAS p21 protein activator 2)
- CLIC4 (CLIC family member 4)
- COPB2 (coat protein complex I subunit beta 2)
- ICAM1 (intercellular adhesion molecule 1)
- CRYAB (crystallin alpha B)
- PTMA (prothymosin alpha)
- VCL (vinculin)
- ARPC2 (actin related protein 2/3 complex subunit 2)
- DUSP6 (dual specificity phosphatase 6)
- ACTG1 (actin gamma 1)
- BZW1 (basic leucine zipper and W2 domains 1)
- SCD (stearoyl-CoA desaturase)
- BHLHE40 (basic helix-loop-helix family member e40)
- TIMP1 (TIMP metallopeptidase inhibitor 1)
- TMEM158 (transmembrane protein 158)
- PDE4D (phosphodiesterase 4D)
- PXDN (peroxidasin)
- DPYSL3 (dihydropyrimidinase like 3)
- PDE3A (phosphodiesterase 3A)
- KLF6 (KLF transcription factor 6)
- IL6ST (interleukin 6 cytokine family signal transducer)
- LOX (lysyl oxidase)
- MICAL2 (microtubule associated monooxygenase, calponin and LIM domain containing 2)
- NAV1 (neuron navigator 1)
- RPS24 (ribosomal protein S24)
- SLC4A7 (solute carrier family 4 member 7)
- ARL6IP1 (ARL6 interacting reticulophagy regulator 1)
- KLF7 (KLF transcription factor 7)
- TUBB6 (tubulin beta 6 class V)
- DOCK5 (dedicator of cytokinesis 5)
- ANKH (ANKH inorganic pyrophosphate transport regulator)
- RSU1 (Ras suppressor protein 1)
- THY1 (Thy-1 cell surface antigen)
- HYCC1 (hyccin PI4KA lipid kinase complex subunit 1)
- VEGFC (vascular endothelial growth factor C)
- ZFPM2 (zinc finger protein, FOG family member 2)
- GARS1 (glycyl-tRNA synthetase 1)
- PHLDB2 (pleckstrin homology like domain family B member 2)
- SLC38A1 (solute carrier family 38 member 1)
- CALD1 (caldesmon 1)
- P4HA2 (prolyl 4-hydroxylase subunit alpha 2)
- RFX8 (regulatory factor X8)
- S100A6 (S100 calcium binding protein A6)
- CALM1 (calmodulin 1)
- EFNA5 (ephrin A5)
- SLC25A36 (solute carrier family 25 member 36)
- FBXL7 (F-box and leucine rich repeat protein 7)
- PIEZO2 (piezo type mechanosensitive ion channel component 2)
- CLMP (CXADR like cell adhesion molecule)

Set: Bortezomib_HS-578T
Bortezomib perturbation in HS-578T cell line (Tahoe Therapeutics)
